Organism: Mus musculus
Source: Enrichr library HDSigDB Mouse 2021
Set type: gene signatures collected for Huntington's disease research
Resource: https://www.hdinhd.org/

Genes (251):
Abca1 Abca5 Abhd3 Accs Acmsd Acsbg1 Adam11 Adam17 Adam28 Adcyap1r1 Add3 Adgrg1 Adi1 Adra2a Aff1 Agpat4 Akap7 Alpk1 Ank2 Arrdc1 Asap2 Asic3 Asrgl1 Baiap2l2 Basp1
Cacul1 Cadm1 Calml4 Catip Cbln4 Ccdc102a Cck Ccnf Cd38 Cdc37l1 Cenpo Cep85l Cflar Cib2 Clmn Col5a3 Col7a1 Col8a1 Cort Cpne3 Cpne4 Cpt1a Crot Cryba1 Csdc2
Cspg5 Cyb5rl Daam2 Dact1 Dazap2 Ddhd1 Dlg5 Dnaaf3 Dnase1l1 Dock9 Dok1 Dpysl4 Draxin Dsc3 Dynlrb2 Dysf Dzip1l Ect2l Eda2r Ednrb Efhd1 Ehbp1 Elovl2 Emp1 Enho
Enkur Eogt Eva1c Fads2 Fah Fam107a Farp1 Fat1 Fbn2 Fbrsl1 Fgd6 Fjx1 Flrt1 Fmn2 Foxred2 Fxyd6 Fzd10 Gabra3 Gabra5 Galm Gfap Gfra1 Gldn Glra3 Gng12
Golm2 Gpc5 Gprin1 Gpx3 Grem1 Grin2c Gstm2 Hacl1 Hapln1 Hdac10 Heyl Hmgcs1 Hs3st3a1 Hsf5 Hspb8 Htra1 Igdcc4 Igfbp5 Ip6k3 Iqsec3 Irak3 Islr2 Itpr2 Jam2 Kbtbd6
Kcna6 Kcnd3 Kcnh7 Kcnj3 Kif21b Kif5a Klhl38 Lamc2 Laptm4b Ldlr Lhx2 Lingo1 Lpar4 Lrguk Lrp8 Lrrc36 Lrrc74b Lrriq3 Lrrn1 Lsamp Lss Ly6g6f Masp2 Meig1 Mreg
Msi2 Mstn Mt3 Mturn Myo10 Ncam1 Nfib Ngfr Nlrc4 Nodal Nos1ap Notch2 Npas4 Npc1 Nphs1 Nrip3 Nrxn1 Nsl1 Nwd1 Nxph3 Olfm3 Pappa Pbxip1 Pcdh19 Pdgfrl
Pgm2l1 Pik3ip1 Plcb4 Plekhh1 Plxnc1 Pou2f1 Ppp1r3c Psd2 Ptprd Ptprt Ptprz1 Rassf7 Rec8 Rgma Rgs12 Rhobtb3 Ribc1 Rnasel Rorb Sash1 Scube1 Scube2 Sema4b Sema5a Shisal1
Shroom3 Six4 Slc12a7 Slc14a2 Slc1a3 Slc1a4 Slc25a17 Slc25a21 Slc30a3 Slc39a12 Slc39a5 Slc6a1 Slitrk1 Soat1 Sox10 Sox6 Spag16 Spag17 Sparcl1 Spata18 Srcin1 Srrm4 Sst St6gal1 Sulf2
Synm Sypl2 Sytl2 Thbs2 Them4 Timp3 Timp4 Tjp2 Tmem278 Tprkb Traf4 Trim66 Trim67 Ttc28 Ttyh1 Upp1 Usp54 Vegfa Vipr2 Wdr27 Wnt10a Wnt7b Zbbx Zfp36l1 Zhx2
Znrf3

Gene set: Mouse Astrocyte Markers (Blue Genes) PMID30811995
Study: PMID:30811995
